Organism: Homo sapiens
Source: Enrichr library LINCS L1000 Chem Pert
Set type: genes differentially expressed after treatment with a drug or compound
Resource: https://clue.io/

Up-regulated or higher (57):
PTK2B, ALDH1A3, CEP68, IL27RA, MIA2, CCL5, CCL17, CLU, ACVR1B, ARHGEF6, CFAP68, ABCA5, AOX1, RRAGA, CRB1, ZNF10, COL4A3, EXD3, CPNE6, PWP1, GAPDH, DEFB1, DNAH3, DNAI2, XPO7,
ATP6V0E1, CDK10, CAMK2B, ECEL1, NRF1, MARS1, ADCYAP1, EHMT1, AASS, EID1, DPM2, ARHGEF3, CCHCR1, FDFT1, DPF2, ABCA6, ANGPT2, ADAM20, JUN, LSM14A, CFH, RAC2, HACD3, CDC40, CAPZA2,
ENSA, BRD3OS, HADH, SASH3, ACTN4, CUL4B, CDC42EP4

Down-regulated or lower (38):
- SSTR3 (somatostatin receptor 3)
- CINP (cyclin dependent kinase 2 interacting protein)
- EP400 (E1A binding protein p400)
- ZNHIT6 (zinc finger HIT-type containing 6)
- DSG2 (desmoglein 2)
- DRAM1 (DNA damage regulated autophagy modulator 1)
- HCG4B (HLA complex group 4B)
- CIZ1 (CDKN1A interacting zinc finger protein 1)
- ZSCAN12 (zinc finger and SCAN domain containing 12)
- EED (embryonic ectoderm development)
- MELK (maternal embryonic leucine zipper kinase)
- DYNLL1 (dynein light chain LC8-type 1)
- RIMS2 (regulating synaptic membrane exocytosis 2)
- HSPH1 (heat shock protein family H (Hsp110) member 1)
- SERPINA6 (serpin family A member 6)
- ZNHIT2 (zinc finger HIT-type containing 2)
- ZSCAN16 (zinc finger and SCAN domain containing 16)
- COPS7B (COP9 signalosome subunit 7B)
- SIKE1 (suppressor of IKBKE 1)
- ZNF79 (zinc finger protein 79)
- SLC22A1 (solute carrier family 22 member 1)
- TBPL1 (TATA-box binding protein like 1)
- RFPL2 (ret finger protein like 2)
- ENOPH1 (enolase-phosphatase 1)
- BATF (basic leucine zipper ATF-like transcription factor)
- COL18A1 (collagen type XVIII alpha 1 chain)
- EGFL6 (EGF like domain multiple 6)
- CBFA2T2 (CBFA2/RUNX1 partner transcriptional co-repressor 2)
- ATP2B2 (ATPase plasma membrane Ca2+ transporting 2)
- PLXNA1 (plexin A1)
- CENPM (centromere protein M)
- DLGAP1 (DLG associated protein 1)
- KCNS3 (potassium voltage-gated channel modifier subfamily S member 3)
- GGTLC2 (gamma-glutamyltransferase light chain 2)
- SERPINB3 (serpin family B member 3)
- PLXDC1 (plexin domain containing 1)
- HADHA (hydroxyacyl-CoA dehydrogenase trifunctional multienzyme complex subunit alpha)
- ZNF783 (zinc finger protein 783)

Set: CPC013 A375 6H-BRD-K76236182-10.0
